Gene list: Liver-Specific Ceramide Reduction Alcohol-Fed GSE139015 1
Species: Mus musculus
Database: Enrichr library RNAseq Automatic GEO Signatures Mouse
Study: GSE139015
Set type: genes differentially expressed between conditions of a GEO RNA-seq study

Up-regulated or higher (250):
C1qtnf1, Cyb5a, Tspan7, Kcnb1, Arfgap2, Pla1a, Ftsj3, Pdcd6, Naalad2, Akirin1, Cdh4, Bex3, Gm6158, Glis2, Aqp9, Sh2b3, Etnk2, Nat8f2, Rnase4, Gm10401, Tbc1d19, Marchf6, Serpina1b, Amacr, Gpld1,
Apom, Ifi208, Ttc28, Arhgap23, Rab34, Ttc38, Slc25a12, Abcc3, Slc7a4, Cd300lg, Bmp6, Cldnd1, Ctif, Gpihbp1, Cnr2, Ass1, Ehd3, Hrg, Gm12696, Ikzf4, Numbl, Lect2, Sfxn2, Slc10a1, Nptxr,
F8, Rad51c, Kng2, Slc22a7, GM42641, Adora1, Cd55, Pptc7, Sorbs3, Ppp1r1b, Clec4g, Adgrl4, Fsaf1, St3gal6, Fcgr2b, Ang, Cdkn2aip, Gpcpd1, Bbs1, Gm14586, Gm4045, Fam174b, Plcb4, Slc39a14, Eng,
Sparcl1, Ift38, Mat2a, Jam2, Azgp1, Arg1, Mrpl13, Ptprb, Pcca, Gcdh, Hpd, Tpm2, Dlst, Cyp39a1, Reln, Lama4, Sf3b3, S100a1, Elk3, Slc25a25, Pxmp2, Eif4a1, Mb21d2, Ripply3, Mesp2,
Cyp2d10, Smim22, Gm10233, Oit3, Adgrf5, Dhtkd1, Mat1a, Cav2, Prox1, Il13ra1, Pecam1, Nid1, Dsel, Cyp2c29, Pcp4l1, Nanp, Zfp13, Cisd3, Cyp3a13, Cenpm, Lpp, Thap12, Serpina1a, Ntf3, Pah,
Tpbgl, Lrg1, Cers4, Notum, Col4a5, Polr1f, Lmod3, Dcbld2, Gm10297, Armcx1, Id3, Gulo, Trem2, Btnl9, BC089597, Odc1, Pcnx1, Flt1, Ppp2r2a, Esam, Gm10175, Gnat1, Rasgrf2, Mrps31, Cyp2c50,
Jrk, Cavin2, Ldhb, Gal3st1, Ahsg, Pdgfra, Mtarc1, Cps1, Tuba1c, Inhbe, Heph, Capn6, Hsd17b10, Gjb2, Twf1, Tuba8, Atg10, Ackr5, Lamc3, Inhbb, Srgap1, Podxl, Scube1, Dnase1l3, Limch1,
Atl2, Mroh2a, Gfra1, Slc25a22, Cdhr5, Plxnb1, Lepr, Kdr, Dst, Dnaja3, Kpna2, Mylip, Apoc3, Adcy3, Plxnc1, Mrto4, Ptgr3, Pdgfd, Plscr4, Trib1, Slc38a3, Oat, Cyp2d26, Enpp6, Plagl1,
Ung, S100a13, Rbp4, Gm15429, Fgd5, Glul, Cyyr1, Coa7, Rasgrp3, Cyp2c37, Fst, Dcp2, Gde1, Serpina3n, Cntrl, Slc16a5, Syp, Serpina1d, Fmo3, Pakap, Sptbn1, Tdo2, Fh1, Psme2b, Lratd2,
Usp25, Tek, Bag5, Gm10221, Pck2, Atxn10, Ecscr, Nnmt, Rarres2, Tamm41, Xlr3b, Kitl, Oxnad1, Galnt11, Adcy6, Ifnar2, Meak7, Plau, Mlx, Kng1, Gm3650, Aqp1, Slc27a1, St6galnac3, Icam2

Down-regulated or lower (250):
1700109H08Rik, 2300009A05Rik, 4921513D11RIK, Abcc1, Abhd18, Abhd8, Acot13, Acsm5, Adra1b, Ago4, Alms1, Angptl6, Ankrd16, Ankrd23, Aplf, Arhgap26, Arhgap39, Arl4d, Asah1, Ascc2, Atad5, Atp6v1g2, Atp8b5, Atrip, Atxn7l1,
B3gnt8, Basp1, Bclaf3, Bicdl1, Blnk, Bst2, Btbd2, C7, C730034F03Rik, Cadm4, Calr, Camk1d, Camta1, Card11, Casp3, Ccdc159, Ccdc171, Ccdc24, Ccdc61, Ccl27a, Cd19, Cd200, Cep164, Cep250, Cfap54,
Chrna4, Ciao2b, Cited2, Ckb, Cks1b, Clasrp, Clcn6, Col27a1, Csad, Cx3cr1, Cxcl9, Cyb561d2, Cyb5b, Cpn1, Cyp2r1, Cyp3a44, Dalrd3, Derl3, Dhodh, Dhx16, Dlat, Dnaaf9, Dnajc4, Dock7, Dpy19l3,
Drc1, Dxo, E4f1, Ercc1, Ero1b, Evi5l, Fabp2, Faim, Fam149a, Fam193b, Far2, Farsa, Fbrsl1, Fbxl8, Fbxl9, Fmn1, Frmd4b, Gas6, Rgs16, Gimap3, Gm10762, Gm14735, Gm1818, Gm28438, Gm3052,
Gm45140, Gmds, Gmip, Got2-ps1, Gpam, Grik3, Gripap1, Gucd1, Gsr, H13, Ppox, Hdac5, Hmmr, Hps6, Ighmbp2, Il7r, Ing4, Ints1, Ip6k2, Irf2bpl, Kctd6, Khdrbs2, Khnyn, Kif16b, Kmt5c,
Lactb2, Leng8, Lipa, Lmf1, Lmntd2, Lonrf3, Lrfn4, Lrp2bp, Lrrc8d, Manf, Mapk8ip3, Mast1, Mcu, Mgam2-ps, Mib2, Mier2, Mindy2, Mlxipl, Mroh1, Ms4a4c, mt-Atp8, Mug3-ps, Nans, Nbeal2, Ncapd2,
Ndufa12-ps, Ndufab1-ps, Neu2, Nfxl1, Nid2, Nqo2, Nucb2, Numa1, Nupr1, Ocstamp, Os9, Padi2, Palb2, Pcyt2, Pdcd2, Pdia3, Pdia4, Pdia6, Pdlim4, Peli1, Phldb3, Pign, Pkd1l3, Pkn1, Plekhf1,
Pms1, Pmvk, Pnisr, Pnpla3, Polr3g, Pot1a, Pparg, Ppib, Ppil2, Ppp1r12b, Primpol, Prkab2, Ptprk, Rab32, Rfx1, Rfx7, Rnf125, Rps12-ps9, Saraf, Scd1, Sdf2l1, Sdr9c7, Sec11c, Sel1l, Selenoo,
Serpina12, Sesn3, Setd4, Sh3yl1, Shkbp1, Shroom1, Slc10a2, Slc22a17, Slc25a27, Slc37a2, Slc44a1, Snapc4, Soat2, Sod1, Srd5a2, Ssbp3, Stambpl1, Sult1c2, Sult5a1, Tafa2, Tbc1d10c, Tcof1, Tes, Tfpi2, Tmem144,
Tnfrsf14, Tpx2, Ttll3, Ube2i, Ugt1a5, Ugt2b37, Ugt3a1, Uhrf1, Unc93a2, Vasn, Wars2, Xylt2, Yeats2, Yif1b, Zbtb12, Zcrb1, Zfp51, Zfp511, Zfp513, Zfp560, Zfp688, Zfp69, Zfp773, Zfp995, Zmynd15
